Gene set: MAP2K5
Organism: Homo sapiens
Source: Enrichr library LINCS L1000 CRISPR KO Consensus Sigs
Set type: genes differentially expressed after knockdown, knockout, mutation or overexpression of the named gene
Resource: https://maayanlab.cloud/sigcom-lincs/#/Download

Up-regulated or higher (246):
ABAT, ACTG2, ADAMTS5, ADCY1, ADIPOQ, ADIPOR2, ADIRF, AGT, AIFM1, AKAP1, AKT3, ALB, ALOX5, AMZ2, ANGPTL2, ANK2, AP2B1, APLP2, AREG, ARF3, ASAH1, ATF3, ATP11B, BCAP31, BTG2,
C1R, C1S, CA2, CADM1, CALB1, CCDC47, CENPF, CETN2, CHD7, CILP, COCH, COG7, COL4A6, CORO1C, COTL1, CRH, CRYBG1, CSF2RB, CSRP2, CSTA, CX3CR1, CXCR4, CYB561, CYFIP2, CYP27B1,
DENR, DES, DHRS2, DHX40, DIAPH2, DIO1, DKC1, DLST, DLX2, DNAJC12, DNAJC6, DPT, DPYSL2, EGR3, EVL, EXOSC5, F13A1, FAR2, FBP1, FCGR3B, FERMT1, FGB, FGFR3, FHL1, FTSJ3,
FXYD3, G0S2, GATM, GFAP, GLA, GOLM1, GPM6B, GPRC5A, GRB2, GRB7, GSPT2, HBEGF, HEATR1, HIC2, HLA-DPA1, HLA-DPB1, HMGCS2, HMMR, HNRNPH2, HPGD, HSPA1A, HTRA1, HYOU1, IARS2, ID3,
IGF2BP3, IL17RB, IL1A, IL1RN, IL32, IMP4, INPP5A, INSM1, INTS9, IRAK1, KCNJ15, KCNJ16, KRAS, KRT13, KRT14, KRT23, KRT5, KRT6A, LAMP3, LAP3, LCK, LDB3, LRRC59, LTF, LYPLA1,
MAP4K4, MCL1, MED1, MICB, MKNK1, MMP1, MMP9, MRPL42, MSRA, MTF2, MX1, NAA15, NME1, NME4, NOVA1, NPRL2, NR1D2, NR3C1, NUDT4, OAS3, ODC1, OLFM4, PAH, PBK, PCCB,
PCDH9, PCOLCE2, PDE4A, PDE4B, PDLIM1, PDZK1, PEA15, PFDN2, PFN2, PGF, PIN1, PKIA, PKIG, PLAU, PLXNA2, PNMA1, PNMA8A, POLE2, POSTN, PPARG, PRIM1, PSCA, PSMD12, PTN, PTRH2,
PWP1, PYGB, RAB11FIP1, RAD23B, RASSF2, RBP4, RFC5, RFX5, RGS2, RNF128, RNH1, RRP12, RRS1, S100A10, S100A6, S100A7, S100P, SATB2, SCGB1D2, SERPINA6, SERPINB5, SERPINF1, SFRP1, SINHCAF, SLC39A14,
SLC39A4, SLC39A6, SLC6A15, SLC7A7, SNCA, SOBP, SPARCL1, SPINK1, SPR, SPRR2B, SPRR3, SULT1C2, SYBU, SYNE2, SYNGR2, SYNM, TAGLN2, TDG, TDRD7, TEX10, TFF1, TFF3, TGFBI, TJP2, TLE4,
TLK2, TMEM176B, TMEM35A, TNFRSF10B, TPBG, TPD52, TRIM29, TRIM37, TTC39A, TUBA1A, TUBB2A, TUFT1, UNG, UPK1B, UTP14A, VAMP8, VPS72, XPO7, ZBTB18, ZBTB38, ZNF395

Down-regulated or lower (240):
PIEZO1, CRLF1, CPB1, PDE8A, GOLGA8A, GRB10, PYCR1, MUC16, VEGFA, NOTCH3, SCG2, EML3, CCL2, CD48, SH3BGRL3, BAMBI, HAMP, FHOD1, CTNND1, SRD5A1, IQGAP2, LAMP5, LITAF, CALCA, NKTR,
PRPH, LIMCH1, LAPTM4B, CDC42BPB, NID2, EHF, MOXD1, RGL1, ACYP2, FRZB, EIF3K, RGS4, NOTCH2NLA, RGS5, UAP1, LAMA2, CXCL2, ADGRG6, CERK, RARRES1, LTBP3, SNAP25, SST, SPRY1, ITM2A,
STEAP1, IL11RA, CDC37L1, IQGAP1, SLC38A2, TUBA4A, SECISBP2L, LOX, PPT2, PLGRKT, CD44, TRIM36, CTH, COL1A2, LSM5, ENG, CSDE1, DLK1, LY96, SMIM7, DIRAS3, DCAF10, GATA6, PDE1A, CLEC7A,
PLAAT4, CYB5R2, TSC22D1, ME1, SCAF4, CYTL1, PODXL, CCL20, TPM4, ARHGAP15, SELENOW, SLC7A11, BTBD1, HMGA1, SH3BP4, CD163, TENT5A, GNG11, SLC26A2, VIPR1, ASNS, DEGS1, SNAI2, AHNAK, HINT1,
SUPV3L1, PHACTR2, NDUFA3, PEG3, RPL36, TXN, APOC1, GRAMD2B, NMU, EPHX1, PLIN2, ENPP1, RNASET2, FBLN5, DMD, ZNF580, ALCAM, TFPI, CITED2, ITPRID2, MAGEA6, TPM2, RUFY3, DKK1, MAGEA12,
JCHAIN, PPIB, PPIC, MATN2, SLPI, TBC1D31, EAF2, NVL, C4BPA, DHCR24, FBXW2, EPHA4, MALL, ALDH3A2, ZNF544, GAS2L1, NR2F2, HDDC2, HOPX, AHCYL2, ABHD6, KIF1A, NELL2, NDUFB6, PLK2,
TPD52L1, PSMF1, PDGFD, BPIFA1, MAP2K5, NT5E, JUP, ZSCAN18, ARFGAP3, ADGRF5, PLAC8, NDRG2, PID1, S100PBP, RPS6KA2, GULP1, WWC3, PFDN4, CST6, OLFM1, DDR2, SERINC5, MUC5B, MFAP3L, RGS10,
RPL26L1, LONP2, TNFRSF17, MYOF, ESR1, TSPAN8, HSPG2, AGRN, STMN2, FTH1, SLC39A8, GCLM, TMEM59, OLFML2A, BTBD3, PTPRCAP, SIN3B, CPS1, CLEC2B, IDH1, ABCA8, COL5A1, CDH11, CNOT3, MBOAT7,
SKAP2, SLC47A1, CLEC3B, SFTPB, SPINK2, AUTS2, MAP3K5, FMO2, OXTR, SLC34A2, MZB1, FADS2, TNFRSF11B, IFNGR1, ANO3, DMBT1, MAGEA3, GSTM3, SCML1, ANXA4, ACSL5, SOCS5, SPRY2, DDAH1, BEX3,
TRIB2, SLC15A2, ZSCAN31, PLSCR4, CHKB, F3, COPS2, APTX, ZFHX3, ABHD3, ADH1B, PDHX, TXNIP, KLK10, ITPR3
